# tanespimycin-432

Organism: Homo sapiens
Source: Harmonizome dataset CMAP Signatures of Differentially Expressed Genes for Small Molecules
Set type: small molecule perturbation
Association: gene-small molecule associations by differential expression of gene following small molecule perturbation
Measurement: gene expression by microarray

Increased expression (100):
- AHSA1 (activator of HSP90 ATPase activity 1)
- AMBRA1 (autophagy and beclin 1 regulator 1)
- ANAPC2 (anaphase promoting complex subunit 2)
- AP1S1 (adaptor related protein complex 1 subunit sigma 1)
- ATF7IP2 (activating transcription factor 7 interacting protein 2)
- ATG13 (autophagy related 13)
- B4GALT4 (beta-1,4-galactosyltransferase 4)
- BCR (BCR activator of RhoGEF and GTPase)
- BICRA (BRD4 interacting chromatin remodeling complex associated protein)
- BMAL1 (basic helix-loop-helix ARNT like 1)
- C2CD2L (C2CD2 like)
- CACYBP (calcyclin binding protein)
- CHMP4A (charged multivesicular body protein 4A)
- CHORDC1 (cysteine and histidine rich domain containing 1)
- COL7A1 (collagen type VII alpha 1 chain)
- CPE (carboxypeptidase E)
- CRY1 (cryptochrome circadian regulator 1)
- CSRP2 (cysteine and glycine rich protein 2)
- CTH (cystathionine gamma-lyase)
- CYP17A1 (cytochrome P450 family 17 subfamily A member 1)
- DNAJA1 (DnaJ heat shock protein family (Hsp40) member A1)
- DNAJB1 (DnaJ heat shock protein family (Hsp40) member B1)
- DNAJB4 (DnaJ heat shock protein family (Hsp40) member B4)
- DNAJC24 (DnaJ heat shock protein family (Hsp40) member C24)
- DNAJC3 (DnaJ heat shock protein family (Hsp40) member C3)
- DUSP6 (dual specificity phosphatase 6)
- EDC4 (enhancer of mRNA decapping 4)
- ELL (elongation factor for RNA polymerase II)
- ENGASE (endo-beta-N-acetylglucosaminidase)
- FLOT1 (flotillin 1)
- GAS7 (growth arrest specific 7)
- GIT2 (GIT ArfGAP 2)
- GJA1 (gap junction protein alpha 1)
- GM2A (ganglioside GM2 activator)
- GNA11 (G protein subunit alpha 11)
- GNA14 (G protein subunit alpha 14)
- GPR107 (G protein-coupled receptor 107)
- HERPUD1 (homocysteine inducible ER protein with ubiquitin like domain 1)
- HIBCH (3-hydroxyisobutyryl-CoA hydrolase)
- HP1BP3 (heterochromatin protein 1 binding protein 3)
- HPS1 (HPS1 biogenesis of lysosomal organelles complex 3 subunit 1)
- HSP90B1 (heat shock protein 90 beta family member 1)
- HSPA1A (heat shock protein family A (Hsp70) member 1A)
- HSPA4 (heat shock protein family A (Hsp70) member 4)
- HSPA4L (heat shock protein family A (Hsp70) member 4 like)
- HSPA5 (heat shock protein family A (Hsp70) member 5)
- HSPA6 (heat shock protein family A (Hsp70) member 6)
- HSPB1 (heat shock protein family B (small) member 1)
- HSPE1 (heat shock protein family E (Hsp10) member 1)
- HSPH1 (heat shock protein family H (Hsp110) member 1)
- IDH3G (isocitrate dehydrogenase (NAD(+)) 3 non-catalytic subunit gamma)
- ITGB5 (integrin subunit beta 5)
- ITSN1 (intersectin 1)
- LPCAT4 (lysophosphatidylcholine acyltransferase 4)
- MACROH2A2 (macroH2A.2 histone)
- MANF (mesencephalic astrocyte derived neurotrophic factor)
- MED28 (mediator complex subunit 28)
- NCR2 (natural cytotoxicity triggering receptor 2)
- NOTCH1 (notch receptor 1)
- NSUN5P1 (NSUN5 pseudogene 1)
- NUDT4 (nudix hydrolase 4)
- OLFML2A (olfactomedin like 2A)
- P4HA2 (prolyl 4-hydroxylase subunit alpha 2)
- PARG (poly(ADP-ribose) glycohydrolase)
- PARVA (parvin alpha)
- PC (pyruvate carboxylase)
- PDIA4 (protein disulfide isomerase family A member 4)
- PDZD2 (PDZ domain containing 2)
- POGZ (pogo transposable element derived with ZNF domain)
- POP1 (POP1 ribonuclease P/MRP subunit)
- PPP2R5B (protein phosphatase 2 regulatory subunit B'beta)
- PRDM14 (PR/SET domain 14)
- PSMC6 (proteasome 26S subunit, ATPase 6)
- PTPRM (protein tyrosine phosphatase receptor type M)
- RALGAPA1 (Ral GTPase activating protein catalytic subunit alpha 1)
- RBKS (ribokinase)
- RNF141 (ring finger protein 141)
- SDF2L1 (stromal cell derived factor 2 like 1)
- SEL1L (SEL1L adaptor subunit of SYVN1 ubiquitin ligase)
- SERPINH1 (serpin family H member 1)
- SH3GL1 (SH3 domain containing GRB2 like 1, endophilin A2)
- SIPA1L1 (signal induced proliferation associated 1 like 1)
- SNAP23 (synaptosome associated protein 23)
- SP100 (SP100 nuclear body protein)
- ST6GALNAC2 (ST6 N-acetylgalactosaminide alpha-2,6-sialyltransferase 2)
- STIP1 (stress induced phosphoprotein 1)
- STXBP5L (syntaxin binding protein 5L)
- TCEA2 (transcription elongation factor A2)
- TIMM17A (translocase of inner mitochondrial membrane 17A)
- TMEM50B (transmembrane protein 50B)
- TRAM1 (translocation associated membrane protein 1)
- TRIM58 (tripartite motif containing 58)
- TUBA4B (tubulin alpha 4b)
- UBR5 (ubiquitin protein ligase E3 component n-recognin 5)
- USF2 (upstream transcription factor 2, c-fos interacting)
- WHRN (whirlin)
- WSB1 (WD repeat and SOCS box containing 1)
- ZNF142 (zinc finger protein 142)
- ZNF358 (zinc finger protein 358)
- ZNF839 (zinc finger protein 839)

Decreased expression (100):
- DKFZP586I1420 (uncharacterized protein DKFZp586I1420)
- TFAP4 (transcription factor AP-4)
- CHAC1 (ChaC glutathione specific gamma-glutamylcyclotransferase 1)
- PDE12 (phosphodiesterase 12)
- AHDC1 (AT-hook DNA binding motif containing 1)
- SIX1 (SIX homeobox 1)
- BMPR1B (bone morphogenetic protein receptor type 1B)
- ERCC4 (ERCC excision repair 4, endonuclease catalytic subunit)
- DEFA4 (defensin alpha 4)
- HELLS (helicase, lymphoid specific)
- MYOC (myocilin)
- SPTBN5 (spectrin beta, non-erythrocytic 5)
- OR1G1 (olfactory receptor family 1 subfamily G member 1)
- C2CD5 (C2 calcium dependent domain containing 5)
- XPA (XPA, DNA damage recognition and repair factor)
- NUBP2 (NUBP iron-sulfur cluster assembly factor 2, cytosolic)
- DRP2 (dystrophin related protein 2)
- ZIM2 (zinc finger imprinted 2)
- KLF3 (KLF transcription factor 3)
- NPY5R (neuropeptide Y receptor Y5)
- GCKR (glucokinase regulator)
- ADGRE1 (adhesion G protein-coupled receptor E1)
- RNASEL (ribonuclease L)
- MYOZ3 (myozenin 3)
- FHL3 (four and a half LIM domains 3)
- GML (glycosylphosphatidylinositol anchored molecule like)
- CFAP70 (cilia and flagella associated protein 70)
- HTR6 (5-hydroxytryptamine receptor 6)
- PIK3C2B (phosphatidylinositol-4-phosphate 3-kinase catalytic subunit type 2 beta)
- PARM1 (prostate androgen-regulated mucin-like protein 1)
- COQ4 (coenzyme Q4)
- PAQR4 (progestin and adipoQ receptor family member 4)
- CDH18 (cadherin 18)
- CCNP (cyclin P)
- RBM15 (RNA binding motif protein 15)
- ZBTB39 (zinc finger and BTB domain containing 39)
- GBA1LP (glucosylceramidase beta 1 like, pseudogene)
- GMPR (guanosine monophosphate reductase)
- PLCXD1 (phosphatidylinositol specific phospholipase C X domain containing 1)
- SLC34A2 (solute carrier family 34 member 2)
- LY6G6C (lymphocyte antigen 6 family member G6C)
- BATF3 (basic leucine zipper ATF-like transcription factor 3)
- MX1 (MX dynamin like GTPase 1)
- GBX2 (gastrulation brain homeobox 2)
- TCP11 (t-complex 11)
- CDKN1A (cyclin dependent kinase inhibitor 1A)
- UBQLN4 (ubiquilin 4)
- ID1 (inhibitor of DNA binding 1)
- H4C3 (H4 clustered histone 3)
- VEGFD (vascular endothelial growth factor D)
- CASZ1 (castor zinc finger 1)
- LUZP4 (leucine zipper protein 4)
- TMEM204 (transmembrane protein 204)
- IL1RAPL2 (interleukin 1 receptor accessory protein like 2)
- LENEP (lens epithelial protein)
- GATA1 (GATA binding protein 1)
- PCOTH (prostate and testis expressed opposite C1QTNF9B and MIPEP)
- TMEM156 (transmembrane protein 156)
- PKD2L1 (polycystin 2 like 1, transient receptor potential cation channel)
- GRM4 (glutamate metabotropic receptor 4)
- ELAVL4 (ELAV like RNA binding protein 4)
- EPX (eosinophil peroxidase)
- TAAR2 (trace amine associated receptor 2)
- GABRR2 (gamma-aminobutyric acid type A receptor subunit rho2)
- TGM3 (transglutaminase 3)
- LYPD3 (LY6/PLAUR domain containing 3)
- PIGR (polymeric immunoglobulin receptor)
- ABCA7 (ATP binding cassette subfamily A member 7)
- ASIP (agouti signaling protein)
- CD34 (CD34 molecule)
- BBOF1 (basal body orientation factor 1)
- RAB3D (RAB3D, member RAS oncogene family)
- RIPPLY3 (ripply transcriptional repressor 3)
- LGALS4 (galectin 4)
- CLBA1 (clathrin binding box of aftiphilin containing 1)
- CLCA1 (chloride channel accessory 1)
- ZKSCAN4 (zinc finger with KRAB and SCAN domains 4)
- FAM153A (family with sequence similarity 153 member A)
- SLC17A9 (solute carrier family 17 member 9)
- MYL3 (myosin light chain 3)
- ERN2 (endoplasmic reticulum to nucleus signaling 2)
- CD82 (CD82 molecule)
- ALKBH4 (alkB homolog 4, lysine demethylase)
- WDR91 (WD repeat domain 91)
- STAT5A (signal transducer and activator of transcription 5A)
- SLC68A1 (solute carrier family 68 member 1)
- ID3 (inhibitor of DNA binding 3)
- SIRT2 (sirtuin 2)
- TCIRG1 (T cell immune regulator 1, ATPase H+ transporting V0 subunit a3)
- NR1H3 (nuclear receptor subfamily 1 group H member 3)
- MCHR1 (melanin concentrating hormone receptor 1)
- SFTPA2 (surfactant protein A2)
- SPARCL1 (SPARC like 1)
- PAGR1 (PAXIP1 associated glutamate rich protein 1)
- TET3 (tet methylcytosine dioxygenase 3)
- BTN2A3P (butyrophilin subfamily 2 member A3, pseudogene)
- GK2 (glycerol kinase 2)
- LOC100127972
- PRPH2 (peripherin 2)
- DTL (denticleless E3 ubiquitin protein ligase adapter)
